Organism: Homo sapiens
Source: Harmonizome dataset CMAP Signatures of Differentially Expressed Genes for Small Molecules
Set type: small molecule perturbation
Association: gene-small molecule associations by differential expression of gene following small molecule perturbation
Measurement: gene expression by microarray

Increased expression (100):
BCL9, LYST, GDPD5, CSF1, NR2F6, DHX34, TMC5, LOC440895, NFKBIB, CBLB, CLCN7, MAP2K5, EHMT2, ARHGEF17, DYRK3, HFE, NKAIN1, SRPX, B4GALT7, PIM2, KRIT1, SPOCK2, ARRB1, RCE1, CRIP1,
PIP5K1A, KDM6B, MTCP1, SCARB1, ZNF710, ALS2CL, DSCAM, RPH3A, SPACA9, APBA2, CAMK4, CEMIP, RANBP3, MFAP3L, PPM1F, LRRFIP1, PMS2P2, INKA2, S100A9, RAB36, FBLN1, DSC2, MAP1B, ZNF750, MTM1,
DLC1, ABCC1, SPTLC2, PTPN22, GTPBP1, CD83, CGA, TENT5C, SLC37A4, TAFAZZIN, ATP8B1, DOK1, TFF2, IDUA, DUSP5, H1-3, CD22, ARL2BP, FSCN1, SERPINA1, PAOX, TBC1D22A, LAMP1, MZF1, WSB1,
INPP5B, HS1BP3, HTR1F, PLK3, APC, EXOC7, RECQL5, PSTPIP2, GLYR1, ZNF34, BORCS6, NR1H2, IDI2-AS1, KRT37, KCNMA1, CDK13, SCGB2A2, RAB11B, FGD1, ERC1, KANSL1L, ZNF589, CTC1, IGHM, MTCL2

Decreased expression (95):
AFF4 AKAP12 AKR1C3 ANXA1 ANXA2P3 ARHGAP45 B4GALNT1 B4GALT2 BCL11B BRPF1 BTF3P12 C1orf159 C3orf52 CCDC15 CHML CLDN15 CLN6 CNNM3 CORT DHRS11 DVL1 ECHDC3 EDEM1 EFHD1 EFNA3
ELOVL4 ENTPD7 ERI3 FAM53B FGD6 FKBP2 FMO4 FZD2 GOLGA8B GPX2 HCFC2 HLA-DRB1 HOXC11 IFI6 IFT22 IL17RB INF2 INPP5E IREB2 IRF7 IRX4 ISG15 MAP6D1 MAPK12 MPI
MTMR11 MXD3 MYO1E NAGPA NDE1 NES NKAPD1 NPFFR1 NRGN NUP62CL PAQR6 PIGZ PKN1 PLCG2 PLEKHA1 PLEKHO1 PRICKLE3 PTDSS2 PTPRU PYCR3 RGS17 RIBC2 RINT1 SGK1 SLC25A28
SMCO4 STK16 SYCP2 TEDC2 TESK1 TMEM184C TRABD TRAPPC14 TRIP10 TUBA3C UBE2L6 VAV1 VAX2 WDR91 ZC3H3 ZNF134 ZNF227 ZNF571 ZNF574 ZNF668

Gene set: buspirone-5343
